Organism: Homo sapiens
Source: Harmonizome dataset Tahoe Therapeutics Tahoe 100M Perturbation Atlas
Set type: drug perturbation
Association: gene-drug perturbation associations by differential expression of gene following drug perturbation
Measurement: gene expression by RNA-seq

Increased expression (100):
- DSCAM (DS cell adhesion molecule)
- COL5A2 (collagen type V alpha 2 chain)
- HSP90AB1 (heat shock protein 90 alpha family class B member 1)
- ZNF608 (zinc finger protein 608)
- HNRNPA2B1 (heterogeneous nuclear ribonucleoprotein A2/B1)
- NR4A3 (nuclear receptor subfamily 4 group A member 3)
- VCL (vinculin)
- HSPD1 (heat shock protein family D (Hsp60) member 1)
- HSP90AA1 (heat shock protein 90 alpha family class A member 1)
- DST (dystonin)
- UBR5 (ubiquitin protein ligase E3 component n-recognin 5)
- USP9X (ubiquitin specific peptidase 9 X-linked)
- UBR4 (ubiquitin protein ligase E3 component n-recognin 4)
- PRKDC (protein kinase, DNA-activated, catalytic subunit)
- JMJD1C (jumonji domain containing 1C)
- RERE (arginine-glutamic acid dipeptide repeats)
- NALF1 (NALCN channel auxiliary factor 1)
- HNRNPU (heterogeneous nuclear ribonucleoprotein U)
- HSPA8 (heat shock protein family A (Hsp70) member 8)
- CDH18 (cadherin 18)
- SFPQ (splicing factor proline and glutamine rich)
- MED13 (mediator complex subunit 13)
- DNAJC5 (DnaJ heat shock protein family (Hsp40) member C5)
- NFIA (nuclear factor I A)
- SIPA1L1 (signal induced proliferation associated 1 like 1)
- DDX39B (DExD-box helicase 39B)
- STAT1 (signal transducer and activator of transcription 1)
- MACF1 (microtubule actin crosslinking factor 1)
- DYNC1H1 (dynein cytoplasmic 1 heavy chain 1)
- RAB10 (RAB10, member RAS oncogene family)
- CTNNA1 (catenin alpha 1)
- TAF15 (TATA-box binding protein associated factor 15)
- SRRM2 (serine/arginine repetitive matrix 2)
- EIF4G3 (eukaryotic translation initiation factor 4 gamma 3)
- HNRNPH1 (heterogeneous nuclear ribonucleoprotein H1)
- KMT2C (lysine methyltransferase 2C)
- OGA (O-GlcNAcase)
- SYNE2 (spectrin repeat containing nuclear envelope protein 2)
- DDX5 (DEAD-box helicase 5)
- AEBP2 (AE binding protein 2)
- HNRNPUL2 (heterogeneous nuclear ribonucleoprotein U like 2)
- KTN1 (kinectin 1)
- SPTAN1 (spectrin alpha, non-erythrocytic 1)
- TAOK1 (TAO kinase 1)
- SKI (SKI proto-oncogene)
- RPL3 (ribosomal protein L3)
- ARID1B (AT-rich interaction domain 1B)
- AGAP1 (ArfGAP with GTPase domain, ankyrin repeat and PH domain 1)
- NPM1 (nucleophosmin 1)
- SOX5 (SRY-box transcription factor 5)
- PCM1 (pericentriolar material 1)
- AFDN (afadin, adherens junction formation factor)
- SPTBN1 (spectrin beta, non-erythrocytic 1)
- PEAK1 (pseudopodium enriched atypical kinase 1)
- CCNY (cyclin Y)
- CAPZB (capping actin protein of muscle Z-line subunit beta)
- ITGB1 (integrin subunit beta 1)
- SIK3 (SIK family kinase 3)
- SERTAD2 (SERTA domain containing 2)
- SMARCA4 (SWI/SNF related BAF chromatin remodeling complex subunit ATPase 4)
- ANKRD36 (ankyrin repeat domain 36)
- EIF2AK2 (eukaryotic translation initiation factor 2 alpha kinase 2)
- HELLS (helicase, lymphoid specific)
- ILF3 (interleukin enhancer binding factor 3)
- PPP6R3 (protein phosphatase 6 regulatory subunit 3)
- TOP2B (DNA topoisomerase II beta)
- WLS (Wnt ligand secretion mediator)
- ANKRD17 (ankyrin repeat domain 17)
- ARID2 (AT-rich interaction domain 2)
- PDS5A (PDS5 cohesin associated factor A)
- TUSC3 (tumor suppressor candidate 3)
- ANO6 (anoctamin 6)
- SMC1A (structural maintenance of chromosomes 1A)
- SMAD6 (SMAD family member 6)
- ZEB1 (zinc finger E-box binding homeobox 1)
- PHLPP1 (PH domain and leucine rich repeat protein phosphatase 1)
- TPR (translocated promoter region, nuclear basket protein)
- NRG1 (neuregulin 1)
- XPO1 (exportin 1)
- EIF3A (eukaryotic translation initiation factor 3 subunit A)
- CLTC (clathrin heavy chain)
- SLIT2 (slit guidance ligand 2)
- TUT4 (terminal uridylyl transferase 4)
- MATR3 (matrin 3)
- NBEAL1 (neurobeachin like 1)
- ANKRD11 (ankyrin repeat domain 11)
- H1-4 (H1.4 linker histone, cluster member)
- CHD7 (chromodomain helicase DNA binding protein 7)
- SRSF4 (serine and arginine rich splicing factor 4)
- SMG6 (SMG6 nonsense mediated mRNA decay factor)
- SPATS2 (spermatogenesis associated serine rich 2)
- SEMA3D (semaphorin 3D)
- FNDC3B (fibronectin type III domain containing 3B)
- HNRNPDL (heterogeneous nuclear ribonucleoprotein D like)
- MLLT10 (MLLT10 histone lysine methyltransferase DOT1L cofactor)
- DNAJA1 (DnaJ heat shock protein family (Hsp40) member A1)
- NCAPG2 (non-SMC condensin II complex subunit G2)
- SUN1 (Sad1 and UNC84 domain containing 1)
- NFIB (nuclear factor I B)
- NUDC (nuclear distribution C, dynein complex regulator)

Decreased expression (100):
RAD51B, GAPDH, GBE1, NPAS3, TENM3, SCD, HSP90B1, EGR1, EFNA5, HSPA5, RPL28, RPLP1, ERBB4, CCSER1, KHDRBS1, RPL36, IGF2, RPS8, CADM2, IFI6, MT2A, FASN, CANX, RPS19, RPLP2,
GAB2, FTL, RPS23, BCAS3, TOM1L2, RPS6, RPL31, NEBL, CELF1, NR5A2, COL11A1, ZFP36L1, TMEM259, RPS29, PHACTR4, RPL5, HLA-B, FBXL7, RPL37A, TOX, ANK2, ARB2A, MTHFD1L, TTC3, SLC2A3,
DNAJC1, RAP1B, RPL34, RPL13A, TMSB10, RBPJ, LIMS1, RFX7, TBC1D32, ARL6IP1, CCAR1, NBAS, TPT1, GRID2, RPL32, HHIP, LAMA5, SOX4, RPS28, RPS16, TPD52, HMGA1, FAM162A, TET1, SALL4,
ID3, ZFP64, FBXL2, SLF1, TMEM117, RIGI, ANKS1B, LDLRAD3, PFKFB4, MED14, ERCC6L2, MON2, FBXL20, RACK1, COX5A, CTNNA3, GALNTL6, ISG15, TNPO3, RPS27, RPL9, TANC2, NXN, COG6, RPL37

Gene list: Clonidine (hydrochloride)_C-33 A
Clonidine (hydrochloride) perturbation in C-33 A cell line (Tahoe Therapeutics)
